Set: Doxycycline (monohydrate)_CFPAC-1
Species: Homo sapiens
Database: Harmonizome dataset Tahoe Therapeutics Tahoe 100M Perturbation Atlas
Description: Doxycycline (monohydrate) perturbation in CFPAC-1 cell line (Tahoe Therapeutics)
Set type: drug perturbation
Association: gene-drug perturbation associations by differential expression of gene following drug perturbation
Measurement: gene expression by RNA-seq

Increased expression (100):
- POTEF (POTE ankyrin domain family member F)
- HSP90AA1 (heat shock protein 90 alpha family class A member 1)
- CCNL1 (cyclin L1)
- MYH9 (myosin heavy chain 9)
- SAMD4A (sterile alpha motif domain containing 4A)
- PLAU (plasminogen activator, urokinase)
- NUP58 (nucleoporin 58)
- HNRNPA1 (heterogeneous nuclear ribonucleoprotein A1)
- TGM2 (transglutaminase 2)
- DHX15 (DEAH-box helicase 15)
- ADAM9 (ADAM metallopeptidase domain 9)
- HLA-A (major histocompatibility complex, class I, A)
- SMAD3 (SMAD family member 3)
- APLP2 (amyloid beta precursor like protein 2)
- MUC4 (mucin 4, cell surface associated)
- MACF1 (microtubule actin crosslinking factor 1)
- DST (dystonin)
- FAM3C (FAM3 metabolism regulating signaling molecule C)
- TNIP1 (TNFAIP3 interacting protein 1)
- HLA-B (major histocompatibility complex, class I, B)
- F3 (coagulation factor III, tissue factor)
- TMBIM6 (transmembrane BAX inhibitor motif containing 6)
- SFPQ (splicing factor proline and glutamine rich)
- SLC2A1 (solute carrier family 2 member 1)
- PPARD (peroxisome proliferator activated receptor delta)
- SCD (stearoyl-CoA desaturase)
- DCBLD2 (discoidin, CUB and LCCL domain containing 2)
- MACC1 (MET transcriptional regulator MACC1)
- MT2A (metallothionein 2A)
- FOSL1 (FOS like 1, AP-1 transcription factor subunit)
- DUSP5 (dual specificity phosphatase 5)
- NDRG1 (N-myc downstream regulated 1)
- ITGB1 (integrin subunit beta 1)
- BTAF1 (B-TFIID TATA-box binding protein associated factor 1)
- KLF6 (KLF transcription factor 6)
- NFKBIA (NFKB inhibitor alpha)
- ACTN4 (actinin alpha 4)
- SMG7 (SMG7 nonsense mediated mRNA decay factor)
- FLNA (filamin A)
- VMP1 (vacuole membrane protein 1)
- FXR1 (FMR1 autosomal homolog 1)
- HSPG2 (heparan sulfate proteoglycan 2)
- PEG10 (paternally expressed 10)
- PKM (pyruvate kinase M1/2)
- MAP4K4 (mitogen-activated protein kinase kinase kinase kinase 4)
- DENND4A (DENN domain containing 4A)
- ZFAND3 (zinc finger AN1-type containing 3)
- ERBIN (erbb2 interacting protein)
- ALDH1A3 (aldehyde dehydrogenase 1 family member A3)
- PCBP2 (poly(rC) binding protein 2)
- RBPJ (recombination signal binding protein for immunoglobulin kappa J region)
- AGRN (agrin)
- DHX9 (DExH-box helicase 9)
- MYO6 (myosin VI)
- TINAGL1 (tubulointerstitial nephritis antigen like 1)
- GSK3B (glycogen synthase kinase 3 beta)
- MYOF (myoferlin)
- ITGB8 (integrin subunit beta 8)
- CALM2 (calmodulin 2)
- AXL (AXL receptor tyrosine kinase)
- CLDN4 (claudin 4)
- EGR1 (early growth response 1)
- EPB41L2 (erythrocyte membrane protein band 4.1 like 2)
- NRG3 (neuregulin 3)
- DIAPH1 (diaphanous related formin 1)
- TACSTD2 (tumor associated calcium signal transducer 2)
- LUC7L3 (LUC7 like 3 pre-mRNA splicing factor)
- TJP1 (tight junction protein 1)
- HNRNPH1 (heterogeneous nuclear ribonucleoprotein H1)
- VEGFA (vascular endothelial growth factor A)
- PPP1R15A (protein phosphatase 1 regulatory subunit 15A)
- MATR3 (matrin 3)
- TPM1 (tropomyosin 1)
- RBM47 (RNA binding motif protein 47)
- RCOR1 (REST corepressor 1)
- RASAL2 (RAS protein activator like 2)
- TAPBP (TAP binding protein)
- KMT2E (lysine methyltransferase 2E (inactive))
- CASC3 (CASC3 exon junction complex subunit)
- USP12 (ubiquitin specific peptidase 12)
- NCOR2 (nuclear receptor corepressor 2)
- WDR43 (WD repeat domain 43)
- MCL1 (MCL1 apoptosis regulator, BCL2 family member)
- HMGCS1 (3-hydroxy-3-methylglutaryl-CoA synthase 1)
- ALCAM (activated leukocyte cell adhesion molecule)
- SEMA3A (semaphorin 3A)
- HDAC9 (histone deacetylase 9)
- LPP (LIM domain containing preferred translocation partner in lipoma)
- NEDD4L (NEDD4 like E3 ubiquitin protein ligase)
- GPRC5A (G protein-coupled receptor class C group 5 member A)
- PTK2 (protein tyrosine kinase 2)
- ELF3 (E74 like ETS transcription factor 3)
- LAMB1 (laminin subunit beta 1)
- KDM6A (lysine demethylase 6A)
- MKI67 (marker of proliferation Ki-67)
- STRN3 (striatin 3)
- WAC (WW domain containing adaptor with coiled-coil)
- FOSL2 (FOS like 2, AP-1 transcription factor subunit)
- HNRNPC (heterogeneous nuclear ribonucleoprotein C)
- SLK (STE20 like kinase)

Decreased expression (100):
- HSPA5 (heat shock protein family A (Hsp70) member 5)
- HSP90B1 (heat shock protein 90 beta family member 1)
- GAPDH (glyceraldehyde-3-phosphate dehydrogenase)
- ERO1A (endoplasmic reticulum oxidoreductase 1 alpha)
- MMP7 (matrix metallopeptidase 7)
- TSC22D2 (TSC22 domain family member 2)
- H1-0 (H1.0 linker histone)
- AHNAK (AHNAK nucleoprotein)
- PDIA3 (protein disulfide isomerase family A member 3)
- ANXA2 (annexin A2)
- AKAP12 (A-kinase anchoring protein 12)
- TPT1 (tumor protein, translationally-controlled 1)
- UBC (ubiquitin C)
- ATP1B1 (ATPase Na+/K+ transporting subunit beta 1)
- PTMA (prothymosin alpha)
- COXFA4L3 (cytochrome c oxidase associated subunit FA4L3)
- FTL (ferritin light chain)
- VIM (vimentin)
- WSB1 (WD repeat and SOCS box containing 1)
- MT1X (metallothionein 1X)
- TM4SF1 (transmembrane 4 L six family member 1)
- NPEPPS (aminopeptidase puromycin sensitive)
- PARD3 (par-3 family cell polarity regulator)
- CANX (calnexin)
- TMSB4X (thymosin beta 4 X-linked)
- IGFBP3 (insulin like growth factor binding protein 3)
- RAB1A (RAB1A, member RAS oncogene family)
- RPL19 (ribosomal protein L19)
- BZW1 (basic leucine zipper and W2 domains 1)
- KRT19 (keratin 19)
- SH3KBP1 (SH3 domain containing kinase binding protein 1)
- PDIA4 (protein disulfide isomerase family A member 4)
- IFI16 (interferon gamma inducible protein 16)
- S100A6 (S100 calcium binding protein A6)
- TMSB10 (thymosin beta 10)
- STAT1 (signal transducer and activator of transcription 1)
- CCNY (cyclin Y)
- FAM13A (family with sequence similarity 13 member A)
- EIF1 (eukaryotic translation initiation factor 1)
- FTH1 (ferritin heavy chain 1)
- SLC38A1 (solute carrier family 38 member 1)
- PJA2 (praja ring finger ubiquitin ligase 2)
- IFI27 (interferon alpha inducible protein 27)
- MAP1LC3B (microtubule associated protein 1 light chain 3 beta)
- PDIA6 (protein disulfide isomerase family A member 6)
- PARP14 (poly(ADP-ribose) polymerase family member 14)
- OGA (O-GlcNAcase)
- CSTB (cystatin B)
- STC1 (stanniocalcin 1)
- KDM5B (lysine demethylase 5B)
- HILPDA (hypoxia inducible lipid droplet associated)
- RPS24 (ribosomal protein S24)
- CD55 (CD55 molecule (Cromer blood group))
- KDM3A (lysine demethylase 3A)
- RPLP0 (ribosomal protein lateral stalk subunit P0)
- NAMPT (nicotinamide phosphoribosyltransferase)
- ERRFI1 (ERBB receptor feedback inhibitor 1)
- PLOD2 (procollagen-lysine,2-oxoglutarate 5-dioxygenase 2)
- TMEM263 (transmembrane protein 263)
- RPLP1 (ribosomal protein lateral stalk subunit P1)
- RPS6 (ribosomal protein S6)
- RBM39 (RNA binding motif protein 39)
- TOP1 (DNA topoisomerase I)
- GFPT1 (glutamine--fructose-6-phosphate transaminase 1)
- SP100 (SP100 nuclear body protein)
- RPL23 (ribosomal protein L23)
- BLZF1 (basic leucine zipper nuclear factor 1)
- LMO7 (LIM domain 7)
- IRF2BP2 (interferon regulatory factor 2 binding protein 2)
- RPS8 (ribosomal protein S8)
- MARCHF6 (membrane associated ring-CH-type finger 6)
- S100A10 (S100 calcium binding protein A10)
- DSG2 (desmoglein 2)
- FNBP1L (formin binding protein 1 like)
- TANC2 (tetratricopeptide repeat, ankyrin repeat and coiled-coil containing 2)
- AP3B1 (adaptor related protein complex 3 subunit beta 1)
- MARCKS (myristoylated alanine rich protein kinase C substrate)
- GNAI3 (G protein subunit alpha i3)
- PTPN14 (protein tyrosine phosphatase non-receptor type 14)
- IRAK3 (interleukin 1 receptor associated kinase 3)
- MXI1 (MAX interactor 1, dimerization protein)
- PABPC1 (poly(A) binding protein cytoplasmic 1)
- ANXA1 (annexin A1)
- ARF1 (ARF GTPase 1)
- GNAS (GNAS complex locus)
- ADAM28 (ADAM metallopeptidase domain 28)
- TXNIP (thioredoxin interacting protein)
- ATP11B (ATPase phospholipid transporting 11B (putative))
- ISG15 (ISG15 ubiquitin like modifier)
- RPL34 (ribosomal protein L34)
- PPIB (peptidylprolyl isomerase B)
- TMEM87A (transmembrane protein 87A)
- STAU1 (staufen double-stranded RNA binding protein 1)
- LY6E (lymphocyte antigen 6 family member E)
- ACBD3 (acyl-CoA binding domain containing 3)
- NT5C2 (5'-nucleotidase, cytosolic II)
- TNFRSF10D (TNF receptor superfamily member 10d)
- DTNA (dystrobrevin alpha)
- RLF (RLF zinc finger)
- ENO1 (enolase 1)
